Organism: Homo sapiens
Source: Enrichr library HDSigDB Human 2021
Set type: gene signatures collected for Huntington's disease research
Resource: https://www.hdinhd.org/

Genes (294):
MKI67, IFT25, PLK1, CENPE, CHD1, FHIP2A, GOLT1B, UQCRH, CDK1, HACD4, TMT1A, PSG8, KIF20A, ARMC1, H4C13, OCIAD2, GALNT1, TRNT1, PARPBP, ALPP, AMY1B, APOL1, SMC4, PIP4K2B, CCNA2,
H4C9, ATG14, H4C14, PSG1, PPP1CC, SUB1, CENPF, ASPM, SLC1A5, YEATS4, ERGIC2, UTP3, CKAP2L, FARSB, TYMS, H4C15, DTL, MAP4K5, CHD7, TRIM44, H4C8, CDT1, RCC1, LDLR, NAP1L1,
IMPA1, NDFIP2, ASF1B, CENPM, MSMO1, SLC25A46, RNF213, IL17RB, AMY1A, CEP55, GMNN, EIF5A2, SLC25A52, ZNF786, ERCC6L, HSPH1, DLGAP5, BTAF1, MCM4, DCAF13, HSD17B7, HIPK2, H4C3, INTS2, VCF1,
CDC45, WSB2, TRMT10C, PBK, HBB, TRAPPC10, DNAJC28, USP49, AURKB, PTMA, ITM2A, GBP1, H2AX, KIF15, H4C2, RAD54L, GBP3, STAT1, CCND1, PSG4, APOL3, DLAT, PPP4R3B, KPNA2, DCTN4,
HECA, CHEK1, CEACAM1, APOL4, TAPT1, H4C5, PSG6, NME2P1, ORC1, SMIM12, CTNNAL1, TMEM167A, PAICS, YES1, SFPQ, ETFDH, RRN3P2, CDK6, PNO1, CAPZA1, FLI1, ADO, RECQL, RASGRP1, DENND6A,
TLR1, MELK, MAF, YRDC, NEK1, CCT3, BUB1B, TSLIG3A, TXNDC9, MEOX1, CEACAM5, VPS50, PBLD, ZBTB44, ALPI, TMEM200A, CLTC, KIF2C, CDCA2, UHRF1, PTPN7, KIF4A, NCAPG, EEF1E1, MCTS1,
SFXN1, STRAP, ABCE1, PKN2, MFSD11, NIPA1, MAK16, NME2, SYNE2, DCTPP1, POLQ, TTK, EXO1, H4C12, SUZ12, CEACAM6, ALPG, NDUFB9, CYLD, SBDS, FCHO2, NUSAP1, SUMO3, TAF15, GBP5,
H4C11, SPC25, PATJ, SLC27A2, CCNB2, KIF14, YIPF5, AGPAT5, UBE2T, SAPCD2, SLC25A51, MRPL11, SLC5A8, CDC25A, OIP5, CEACAM7, TDRD1, SEPTIN7, TUBA4A, HSPA4, MTMR6, H4C4, SLAIN1, HDAC4, CDKN3,
CDCA5, STIL, NME1-NME2, H4C6, NETO2, GANAB, HAUS2, PRKRA, OSBPL8, GBP2, MCM8, EXOSC3, REV3L, RBM7, HMMR, STARD3NL, DPP4, MAGT1, USP14, FYTTD1, SCYL3, SGPP1, NXT2, ACTR3, LMOD3,
SPIN4, GFI1, IL2RA, HBD, MSTO1, CENPA, MSH6, BLOC1S5, IER3IP1, PRC1, CTPS1, SNX16, RPLP1, NFIX, AMY2A, CDK12, EZH2, APOL2, TPX2, CDCA7, NAB1, FUT8, CCND2, PSG9, PSG3,
MTRR, RPL27A, MYB, STIP1, RAB33B, TOGARAM1, ABHD17B, SEPTIN11, HAT1, LAPTM4B, TFRC, PHTF2, CYP51A1, UQCRHL, MIX23, AMY2B, H4C1, RRN3, RNASEH2B, SLAMF1, ICA1, TMEM236, POLE3, HJURP, SRSF11,
MAL, GTF3C6, H4C16, PSG7, DSCC1, FAM162A, KIF4B, KDM3A, AMY1C, UBE2C, PSMD11, CD164, TOP2A, TRIP13, PCNA, UBA6, BUB1, SNAP23, PTGES3

Gene set: Genes Down-Regulated In Friedreich Ataxia Markers In Blood Of Asymptomatic Genetic Carriers GSE30933
Study: GSE30933
